Silenced gene: JAG1
Species: Homo sapiens
Database: CM4AI KOLF21J CRISPRi Gene Perturbation Atlas, Harmonizome

Up-regulated genes (296):
ACOT9 ACTL8 ACTR3 ADAT1 ADGRD1 ADORA3 ADRA1D AIRE AKNAD1 AKR1C2 ALDH1A2 ANKRD31 ANKRD36B ANXA1 APC2 APOA1 APOH ARFGEF3 ASB4 ATP10B AVPR1B AXIN2 BBS5 BICD2 BMAL2
BRPF3 BTBD7 C10orf105 C11orf91 C1orf141 C1orf87 C2CD4D C5orf52 CCDC154 CCDC74B CCKBR CCND2 CCR8 CCR9 CD19 CD33 CD53 CD6 CD79A CDSN CELA2A CENPM CHAC2 CHRDL2 CIITA
CILP CINP CIROZ CLC CLCN1 CLCN3 CLDN22 CLEC19A CLTB COL17A1 COL20A1 COLEC10 CSAG3 CSMD3 CXCR5 CYB561D2 CYP4A22 DAPP1 DDC DDIT3 DDX4 DLK1 DRD3 DYNAP DYNLRB2
E2F6 EBF2 EHD1 ELSPBP1 EML2 EPB42 EPOP EVPLL EXT2 FAM107A FAM227A FAM90A24 FBXL5 FGD6 FKBP1C FNDC11 FXYD2 FYB2 FZD9 GABRA6 GAD1 GET1 GJB3 GJD3 GKN2
GLT6D1 GNA15 GNG5B GOLGA6L4 GPR22 GPR26 GPR78 GPS1 GRM8 H2BC1 HAS1 HBA2 HHIPL1 HHIPL2 HMX2 HNRNPLL HSD17B13 HSPA1L ICAM5 IFNK IL11RA IL6 IL9R ITGA3 ITGAM
ITGBL1 ITPKC IZUMO4 JAML KCNA5 KCND1 KCNK2 KCNS1 KIF14 KLHL6 KLK4 KLLN KRT40 KRTAP5-11 KXD1 LAMA3 LCNL1 LCT LHX8 LMBRD2 LMX1A LOC107986837 LPO LRRK2 MARCHF2
MBD5 MC1R MED17 MIOX MOV10L1 MPL MRPS31 MS4A3 MTM1 MTX2 MUC19 MYOZ2 NAT16 NAT2 NDUFA7 NKX2-2 NR4A3 NRN1 NRSN1 NTRK1 NUP98 NWD2 OIT3 OPRL1 OR1C1
ORM2 OXT PAX2 PAX4 PAX7 PCDH18 PCDHAC2 PCGF5 PCP2 PDK4 PER2 PFN4 PIWIL3 PLA2G12B PLA2G2A PLAAT2 PLEK2 PLSCR1 PMP2 PNPLA1 PON1 PRB3 PRDM2 PRDM8 PRR20G
PTMA PTPRA PTPRK PXDC1 RAET1E RASA4B RBL1 RLN1 RNASE6 RP1 RPL4 RPL7L1 RS1 RTL5 RTN4RL1 RTP1 S100A14 S100B SCNN1B SCT SDC3 SEPTIN14 SERINC4 SERPINE3 SGK2
SGTB SHD SHE SIAH3 SIGLEC15 SIN3A SLA2 SLC17A3 SLC26A5 SLC28A1 SLC2A2 SLC32A1 SLC46A1 SLC5A11 SMIM31 SMIM32 SORCS1 SOWAHB SPATA9 SPC25 SPMAP2L SPMIP11 SPNS2 SPTBN5 STEAP4
STK3 STRIT1 SUN3 SVOP SYN1 TAS2R31 TATDN2 TBXAS1 TCAF2 TCN1 TEX12 TEX26 TIGD5 TMEM114 TMEM139 TMEM86A TNFSF18 TNN TNNC1 TOX TRAF1 TSR2 TTC29 TTI2 TYR
UBA7 UBE2U UBR4 UPK1A UQCRC2 USP49 UTP25 VXN YIPF2 YIPF7 ZAR1L ZNF26 ZNF404 ZNF418 ZNF429 ZNF467 ZNF594 ZNF750 ZPLD1 ZSCAN22 ZW10
